Organism: Homo sapiens
Source: Enrichr library LINCS L1000 Chem Pert
Set type: genes differentially expressed after treatment with a drug or compound
Resource: https://clue.io/

Up-regulated or higher (69):
CDK10 VPS26C NRG1 LETM1 KRAS ITCH APC2 AFF1 LPCAT4 HMGA2 PLSCR2 AKAP13 KRT4 CCND2 NCR3 NR0B1 ATP2B2 ARHGAP35 OLFML2B PTPN6 NBR1 CMPK1 RAB11FIP2 LILRB3 FEN1
SCCPDH NPAS2 SMC3 AHCYL2 BAHCC1 LRRC41 H2BC8 ABCA4 TADA3 ATXN2L ATP6V0E1 NR0B2 MFSD1 NTS TOMM70 GABPB1 EDEM3 MAP2K2 ADD3 ODR4 LOC100508797 L1CAM CLEC5A ADRA1A ERVMER34-1
TIPARP KLRD1 CDK13 ALDH18A1 CRY2 ECEL1 DNAJC9 ANXA11 MAP3K7 BBS10 TG ABHD5 IGFBP2 ITGA2B IGFBP1 DLEC1 INHBA BAZ2A CFH

Down-regulated or lower (89):
ACTL8, ADAM23, ADAM28, ADH7, AGO1, AICDA, AIPL1, ALDH9A1, ALDOA, ALMS1, APRT, ARHGAP1, ARL6IP4, ASPH, ATP6V0E2, BAG3, BNIP3L, C1RL, CALB2, CALM1, CAPNS1, CAPRIN1, CC2D1A, CDC25B, CFP,
CLEC1B, CLEC2B, CLPTM1, CNR1, COL1A1, COMT, COQ8B, CRB1, CREBBP, CSNK1A1, CST6, CSTA, CX3CR1, CYP2C8, DGCR6L, DNAJB1, DOP1A, DPP3, EDAR, EDN1, EEF1E1, EGFR, EHD1, EID1, ELK1,
EPAS1, FBXW12, FGFR2, FLT1, GDPD5, GPAA1, GYS1, HDLBP, HFE, HHLA1, HLA-DPA1, HMG20B, IGF1R, KCNA10, KCNA2, LCOR, MMP2, MYO10, POP4, PPAT, PPID, PPP1CA, PPP2R5D, PRKAR1A, PRKAR1B,
PRKX, PSMA7, PSME2, RAB31, RHOV, RPA1, SKIC2, SMARCC1, SNHG20, STAMBP, TEFM, TMCO1, TWF2, USP6NL

Gene list: CPC014 NEU 24H-b4313-10.0
